# Autism iPSCs-derived Neural Cultures Differentiation day 31 GSE61476

Organism: Homo sapiens
Source: Enrichr library RNA-Seq Disease Gene and Drug Signatures from GEO
Set type: genes differentially expressed between conditions of a GEO RNA-seq study
Resource: http://www.ncbi.nlm.nih.gov/geo/

Up-regulated or higher (495):
ABR, AC010970, ACAP3, ACLY, ADAM12, ADAMTS7, ADCY1, ADD2, ADD3, ADGRB1, ADGRB2, ADGRL1, AGAP1, AGAP2, AGRN, AHNAK2, AKAP12, AKAP6, AMER2, ANK2, ANK3, ANKRD13B, AP2B1, AP3D1, APBB1,
APC, APC2, APLP1, APP, ARGLU1, ARHGAP33, ARNT2, ARRDC4, ATCAY, ATP1A3, ATP6V0A1, ATP6V0E2, ATP8A2, ATP9A, B3GAT1, B4GALNT4, BACH2, BAG6, BASP1, BCL11A, BCL11B, BGN, BRSK1, BSN, C14orf132,
C7, CACNA1E, CACNA1H, CACNG4, CACNG7, CADM3, CALM1, CALM3, CAMK1D, CAMK2N1, CAMKV, CASKIN1, CCDC88A, CD248, CDC42BPB, CDH11, CDK17, CDK18, CDK5R1, CELF1, CELF2, CELF3, CELF4, CELF5, CELSR3,
CEMIP, CEP170, CHD5, CHRDL1, CKB, CLASP2, CLCN4, CLIP2, CLSTN1, CLSTN3, CMIP, CNR1, CNTN1, COL11A1, COL15A1, COL18A1, COL1A1, COL1A2, COL3A1, COL4A1, COL4A2, COL5A1, COL5A2, COL6A2, COL6A3,
CORO2B, CPE, CPLX2, CRMP1, CTIF, CTNND2, CYFIP2, CYP1B1, DBN1, DBNL, DCHS1, DCLK1, DCLK2, DCTN1, DCX, DIRAS1, DLK1, DLX1, DNER, DNM1, DOC2B, DPYSL2, DPYSL3, DPYSL5, DUSP8,
DYNC1H1, DYNLL2, EEF1A2, EEF2, EFNB2, EFR3B, EIF3C, EIF4EBP2, ELAVL3, EMX2, ENO1, ENO2, EPB41L1, EPB41L3, ETV1, EVL, EXTL3, FAM168A, FAM219A, FASN, FBLN2, FBN1, FBXO41, FEZ1, FN1,
FNBP1L, FOXC1, FOXG1, FRY, FSCN1, FUT9, FXYD6, FYN, GABBR1, GAD1, GDI1, GLCE, GLI3, GNAO1, GNB1, GNG2, GNG4, GOLGA2P7, GOLGA8A, GOLGA8B, GPC1, GPC2, GPI, GPM6A, GPRC5B,
GPRIN1, GPSM1, GRIA1, GRIA2, GRIK3, GRIN2B, GRIP2, H1-10, HECTD4, HERC1, HIPK2, HK1, HLA-A, HLA-B, HMGCS1, IGF2R, IGFBP2, IGFBP3, IGFBP5, IL17RD, INA, INPP5F, INTS1, IQSEC1, IRGQ,
ISLR2, ITGA8, ITIH5, JPH4, JPT1, KCNQ2, KIAA0930, KIDINS220, KIF1A, KIF1B, KIF21B, KIF3B, KIF3C, KIF5A, KIF5C, KIFC2, KLC1, KLF7, KLHDC8A, KMT2C, L1CAM, LAMA1, LAMA2, LAMA4, LAMB1,
LAMC1, LAMC3, LEF1, LENG8, LHX2, LINGO1, LMTK3, LOX, LRP1, LRRC4B, LUC7L3, LZTS1, MACF1, MADD, MAGED4B, MAP1A, MAP1B, MAP2, MAP4K4, MAP7D1, MAPK8IP2, MAPK8IP3, MAPRE3, MAPT, MARK4,
MAST1, MATCAP1, MCF2L, MEGF8, MEIS2, MGAT5, MIR9-1HG, MKI67, MMP14, MPPED2, MPRIP, MRC2, MT-CO1, MT-ND5, MTCL2, MTRNR2L1, MTRNR2L11, MTRNR2L8, MTSS1, MVB12B, MYC, MYO18A, MYO5A, NACAD, NAP1L1,
NAPB, NAV1, NCAM1, NCAN, NCOR2, NCS1, NDRG4, NECTIN1, NEDD4L, NEFL, NEFM, NFASC, NFE2L1, NISCH, NLGN2, NMNAT2, NNAT, NOTCH1, NOVA2, NPDC1, NPEPL1, NPR3, NPTXR, NRCAM, NREP,
NRP2, NRXN1, NRXN2, NRXN3, NSG2, NSMF, NTM, NUDT3, OLFM1, PACS2, PAFAH1B1, PAG1, PALM, PAM, PANK3, PAX6, PBX3, PCDHGB4, PDZD4, PEG10, PENK, PFKP, PGAP1, PGK1, PGM2L1,
PHLDA1, PHLDB1, PI4KA, PIEZO2, PIP4K2B, PIP5K1C, PKD1, PKD1P1, PKIA, PKN1, PLOD1, PLPPR3, PLTP, PLXNA1, PLXNA4, PNMA2, PODXL2, POSTN, POU3F3, PPFIA3, PPFIA4, PPP2R1A, PPP2R2B, PRKCB, PRPH,
PRRC2A, PRRC2B, PSD, PSD3, PTGDS, PTMS, PTPRN, PTPRS, PTPRU, PTPRZ1, PYGB, RAB3A, RAB3B, RAB3C, RAB6B, RALGDS, RALGPS1, RAP1GAP, RASA4, RBFOX2, REEP1, REN, RIMS3, RIMS4, RIPOR2,
ROBO1, ROBO2, RP11-958N24, RPL9, RPS26, RPS4Y1, RTN1, RTN3, RTN4, RUNX1T1, SBF1, SBK1, SCAMP5, SCARB2, SCD5, SCG5, SCN3B, SCRT2, SCUBE1, SDC3, SERPINA3, SERPINE2, SEZ6L, SEZ6L2, SFRP1,
SGSM2, SHANK1, SHC3, SLAIN1, SLC1A2, SLC1A3, SLC22A17, SLC25A29, SLC29A4, SLC4A8, SMARCA4, SMARCC2, SNAP91, SNCA, SNN, SNRNP70, SOX11, SOX12, SOX4, SOX9, SP8, SPOCK2, SPON2, SPTAN1, SPTBN1,
SRCIN1, STMN1, STMN2, STMN3, STMN4, STX1B, STXBP1, SUGP2, SUN2, SV2A, SYN1, SYNE2, SYP, SYT1, SYT13, SYT7, TBC1D16, TBCD, TENM4, TGFBI, THBS2, TLCD3B, TLE1, TMEM132A, TMEM151B,
TMEM178B, TMEM59L, TMOD2, TNK2, TNPO2, TNRC18, TOP2A, TP53I11, TRIB2, TRIO, TSC2, TSPOAP1, TTC3, TTYH3, TUB, TUBA1A, TUBA1B, TUBB, TUBB2A, TUBB2B, TUBB3, TUBB4A, TXNIP, UCHL1, UNC13A,
USP11, USP22, USP9Y, VAMP2, VASH1, VAT1L, VCAN, VOPP1, VSTM2L, WASF3, WNK2, WSB1, XPR1, YBX1, YWHAB, YWHAG, YWHAQ, ZMIZ1, ZMIZ2, ZSCAN18

Down-regulated or lower (497):
ACADVL, ACAN, ACTB, ACTN4, ACTR3, ADAM10, ADAM9, ADAMTSL4, ADGRG6, ADGRL3, AFP, AHCYL1, AHNAK, ALDOA, AMOT, ANO6, ANTXR1, ANXA1, ANXA2, ANXA5, APLP2, APOB, AQP1, ARCN1, ARF4,
ARHGAP5, ARID3A, ARL4C, ARL5B, ARRDC3, ATF4, ATP1B1, ATP2B1, ATP2B4, B4GALT1, BCAT1, BCLAF1, BHLHE40, BOC, BTBD3, BTG1, C1QTNF6, C3, CALD1, CALR, CANX, CAPN2, CAST, CBLN1, CCDC80,
CCND1, CCNG1, CD164, CD24, CD46, CD59, CD63, CD9, CDH1, CDH2, CDH3, CDK6, CDKN1A, CDKN1C, CEACAM5, CEACAM6, CELSR1, CERS2, CGA, CHL1, CKAP4, CLCA1, CLDN4, CLDN6, CLIC1,
CLIC4, CNN2, CNN3, CNOT1, CNTN2, COBLL1, COL11A2, COL12A1, COL26A1, COL2A1, COPA, COPB2, CRABP1, CRABP2, CREB3L2, CRIM1, CRTAP, CSDE1, CSRP1, CTHRC1, CTNNA1, CTSB, CXCL12, DAG1, DCBLD2,
DDIT4, DDX17, DDX3X, DDX5, DHCR24, DSC2, DSG2, DSP, EDNRB, EEF1G, EGFR, EIF3E, EIF3L, EIF4A1, EIF4B, EIF4G2, EIF5, ELN, EMILIN1, EML4, EMP2, ENC1, ENPEP, EPAS1, EPCAM,
ERBIN, ERO1A, ERRFI1, EXT1, EZR, F11R, FAM107B, FAT1, FBLN1, FBN2, FGA, FGB, FGFR2, FGG, FKBP10, FLNA, FLNB, FLNC, FMR1, FNDC3A, FOS, FREM2, FSTL1, FTH1, FTL,
G3BP1, G3BP2, GABRP, GALNT10, GANAB, GAPDH, GATA3, GDF15, GDF7, GJA1, GLB1, GNAS, GNS, GPNMB, GPRC5A, GSN, GSTP1, H3-3B, HACD3, HDGF, HDLBP, HES6, HIF1A, HMCN1, HNRNPA1,
HNRNPK, HOXB3, HSP90AA1, HSP90AB1, HSP90B1, HSPA1B, HSPA5, HSPA9, HSPB1, HSPG2, ID2, ID3, IFI44L, IFI6, IGF1R, IGF2, INHA, INPPL1, IPO5, IPO7, IQGAP1, ISYNA1, ITGAV, ITGB1, ITGB5,
ITGB6, ITM2B, ITM2C, ITPKB, JUP, KDELR1, KDELR2, KIAA1217, KIF5B, KLF6, KPNB1, KRT18, KRT19, KRT8, LAMA5, LAMB2, LAMC2, LAPTM4A, LDHA, LGR4, LIMA1, LMAN1, LMNA, LPP, LRATD2,
LRP10, LRP2, LRRC75A, LUM, LY6E, MAB21L2, MAGED1, MAGED2, MARCKS, MCL1, MDK, MEIS1, MEST, MFAP4, MGP, MKNK2, MMP1, MMP2, MOB1A, MORF4L1, MORF4L2, MPZL1, MSI2, MSN, MT-ATP6,
MT-ATP8, MT-CO2, MT-CO3, MT-CYB, MT-ND1, MT-ND2, MT-ND3, MT-ND4, MT-ND4L, MT-ND6, MTATP6P1, MUC13, MUC16, MUC2, MYH9, MYL12A, MYL6, MYO5B, MYOF, NACA, NAMPT, NAV2, NDRG1, NELL2, NFATC4,
NFIA, NFIX, NID2, NPEPPS, NPM1, NR2F2, NYNRIN, OBSL1, ODC1, OGT, P4HB, PABPC1, PAPPA2, PARM1, PCBP1, PCBP2, PCDH9, PDE4D, PDGFRA, PDIA3, PDIA4, PDIA6, PDLIM5, PDXDC1, PERP,
PI4KAP1, PLD3, PLPP3, PLS3, PLXDC2, PMEL, PPIB, PPP1CB, PPP1R15B, PRDX6, PRKAR1A, PRND, PRSS23, PRSS8, PRTG, PSAP, PTMA, PTN, PTP4A1, PTPN14, PTPRD, PTPRF, PTTG1IP, QPRT, RACK1,
RAD23B, RAP1B, RASSF8, RBBP4, RBM39, RBM47, RBMS1, RCC2, RCN1, RDX, RELN, RFLNB, RHOA, RHOBTB1, RHOU, RPL10, RPL12, RPL13, RPL13A, RPL14, RPL17, RPL18, RPL22, RPL23, RPL24,
RPL27A, RPL28, RPL3, RPL30, RPL31, RPL37, RPL37A, RPL4, RPL41, RPL5, RPL6, RPL7, RPL7A, RPL8, RPL9P8, RPLP0, RPLP1, RPS11, RPS12, RPS13, RPS18, RPS19, RPS27, RPS3, RPS3A,
RPS4X, RPS6, RPS8, RPSA, RSPO2, S100A10, S100A11, SAT1, SCD, SCUBE3, SDC4, SEC23A, SECISBP2L, SELENOP, SERF2, SERP1, SERPINA1, SERPINH1, SESN3, SF3B1, SFRP2, SHC1, SINHCAF, SLC25A3, SLC2A1,
SLC2A3, SLC38A1, SLC38A2, SLC39A10, SLC39A7, SLC3A2, SLC40A1, SLC44A2, SLC5A3, SLC7A2, SLC7A6, SLC7A8, SLIT1, SLIT2, SLIT3, SLK, SMAD3, SMARCA1, SNX2, SON, SP6, SPARC, SPATS2L, SPINT1, SPINT2,
SPP1, SQSTM1, SRPRA, SRRM2, SSR1, ST13, STAG2, STS, STT3A, STT3B, SUCO, SULF1, SURF4, TBL1XR1, TEAD1, TENM3, TFAP2A, TFPI2, TFRC, TGFBR1, TGM2, THBS1, TIMP3, TINAGL1, TJP1,
TJP2, TLN1, TM9SF2, TM9SF3, TMBIM6, TMED10, TMED2, TMEM123, TMSB4X, TNC, TNPO1, TNS3, TPBG, TPM1, TPM4, TPT1, TRAM1, TSC22D1, TSPAN3, TTR, TWF1, TYRP1, UBC, UBXN4, USO1,
USP34, VCL, VCP, VIM, VTCN1, WASF2, WLS, WNT5A, XBP1, YAP1, YWHAZ, ZC3H11A, ZFHX3, ZFP36L1, ZFYVE16, ZIC1, ZIC4, ZMYM2, ZNF106, ZNF503, ZNF664, ZNF703

Study: GSE61476
